9hr tannic acid
Rattus norvegicus, Enrichr library TG GATES 2020

Set type: genes differentially expressed in rat or human cells and tissues after a compound
Resource: https://toxico.nibiohn.go.jp/english/

Genes (130):
- Acbd3 (acyl-CoA binding domain containing 3)
- Acsm3 (acyl-CoA synthetase medium-chain family member 3)
- Adgrv1 (adhesion G protein-coupled receptor V1)
- Aldh1b1 (aldehyde dehydrogenase 1 family, member B1)
- Ammecr1l (AMMECR1 like)
- Dao (D-amino-acid oxidase)
- Arrdc3 (arrestin domain containing 3)
- Asap2 (ArfGAP with SH3 domain, ankyrin repeat and PH domain 2)
- Baiap2 (BAR/IMD domain containing adaptor protein 2)
- Bhlhe41 (basic helix-loop-helix family, member e41)
- Cars1 (cysteinyl-tRNA synthetase 1)
- Ccdc25 (coiled-coil domain containing 25)
- Ccnl2 (cyclin L2)
- Cct6a (chaperonin containing TCP1 subunit 6A)
- Chd7 (chromodomain helicase DNA binding protein 7)
- Chd9 (chromodomain helicase DNA binding protein 9)
- Col6a3 (collagen type VI alpha 3 chain)
- Crebrf (CREB3 regulatory factor)
- Cyp4a8 (cytochrome P450, family 4, subfamily a, polypeptide 8)
- Dbp (D-box binding PAR bZIP transcription factor)
- Dcaf6 (DDB1 and CUL4 associated factor 6)
- Dclre1b (DNA cross-link repair 1B)
- Dipk2a (divergent protein kinase domain 2A)
- Edc3 (enhancer of mRNA decapping 3)
- Eef2k (eukaryotic elongation factor-2 kinase)
- Eeig1 (estrogen-induced osteoclastogenesis regulator 1)
- Efna1 (ephrin A1)
- Eif2b3 (eukaryotic translation initiation factor 2B subunit gamma)
- Eif4ebp3 (eukaryotic translation initiation factor 4E binding protein 3)
- Extl1 (exostosin-like glycosyltransferase 1)
- Fam171b (family with sequence similarity 171, member B)
- Fbxo21 (F-box protein 21)
- Gadd45a (growth arrest and DNA-damage-inducible, alpha)
- Gadd45g (growth arrest and DNA-damage-inducible, gamma)
- Gas5 (growth arrest specific 5)
- Gde1 (glycerophosphodiester phosphodiesterase 1)
- Glyctk (glycerate kinase)
- Gpam (glycerol-3-phosphate acyltransferase, mitochondrial)
- Gpr146 (G protein-coupled receptor 146)
- Gramd4 (GRAM domain containing 4)
- Gys2 (glycogen synthase 2)
- Hacl1 (2-hydroxyacyl-CoA lyase 1)
- Hnrnpa2b1 (heterogeneous nuclear ribonucleoprotein A2/B1)
- Hps6 (HPS6, biogenesis of lysosomal organelles complex 2 subunit 3)
- Hsd11b2 (hydroxysteroid 11-beta dehydrogenase 2)
- Hycc2 (hyccin PI4KA lipid kinase complex subunit 2)
- Ifit3 (interferon-induced protein with tetratricopeptide repeats 3)
- Igsf6 (immunoglobulin superfamily, member 6)
- Irak3 (interleukin-1 receptor-associated kinase 3)
- Jam2 (junctional adhesion molecule 2)
- Jam3 (junctional adhesion molecule 3)
- Klf16 (KLF transcription factor 16)
- Klhl25 (kelch-like family member 25)
- Lepr (leptin receptor)
- Lgals1 (galectin 1)
- Litaf (lipopolysaccharide-induced TNF factor)
- LOC100912151
- LOC102551251
- Lrp3 (LDL receptor related protein 3)
- Lysmd2 (LysM domain containing 2)
- Mafb (MAF bZIP transcription factor B)
- Map7 (microtubule-associated protein 7)
- Masp2 (MBL associated serine protease 2)
- Mat2a (methionine adenosyltransferase 2A)
- Mest (mesoderm specific transcript)
- Mga (MAX dimerization protein MGA)
- Mt2 (metallothionein 2)
- Myo18a (myosin XVIIIa)
- N4bp2l1 (NEDD4 binding protein 2-like 1)
- Nbn (nibrin)
- Nmnat3 (nicotinamide nucleotide adenylyltransferase 3)
- Nnmt (nicotinamide N-methyltransferase)
- Nt5e (5' nucleotidase, ecto)
- Nupr1 (nuclear protein 1, transcriptional regulator)
- Osgin2 (oxidative stress induced growth inhibitor family member 2)
- P2ry1 (purinergic receptor P2Y1)
- Pabpn1 (poly(A) binding protein, nuclear 1)
- Pacsin2 (protein kinase C and casein kinase substrate in neurons 2)
- Pafah1b3 (platelet-activating factor acetylhydrolase 1b, catalytic subunit 3)
- Pcsk6 (proprotein convertase subtilisin/kexin type 6)
- Pdzph1 (PDZ and pleckstrin homology domains 1)
- Per3 (period circadian regulator 3)
- Pla2g2d (phospholipase A2, group IID)
- Pmel (premelanosome protein)
- Pmm1 (phosphomannomutase 1)
- Pnisr (PNN interacting serine and arginine rich protein)
- Pnn (pinin, desmosome associated protein)
- Polr1b (RNA polymerase I subunit B)
- Poteml2 (POTE ankyrin domain family member M like 2)
- Ppp1r15a (protein phosphatase 1, regulatory subunit 15A)
- Prkaa2 (protein kinase AMP-activated catalytic subunit alpha 2)
- Procr (protein C receptor)
- Rab14 (RAB14, member RAS oncogene family)
- Rasgef1b (RasGEF domain family, member 1B)
- Rbm39 (RNA binding motif protein 39)
- Rora (RAR-related orphan receptor A)
- S1pr2 (sphingosine-1-phosphate receptor 2)
- Sfmbt2 (Scm-like with four mbt domains 2)
- Slc17a3 (solute carrier family 17 member 3)
- Slc22a5 (solute carrier family 22 member 5)
- Slc34a2 (solute carrier family 34 member 2)
- Slc38a2 (solute carrier family 38, member 2)
- Slc4a4 (solute carrier family 4 member 4)
- Slc6a9 (solute carrier family 6 member 9)
- Smarcd2 (SWI/SNF related BAF chromatin remodeling complex subunit D2)
- Snrpa (small nuclear ribonucleoprotein polypeptide A)
- Sphk2 (sphingosine kinase 2)
- Spink1 (serine peptidase inhibitor, Kazal type 1)
- Stk35 (serine/threonine kinase 35)
- Tex10 (testis expressed 10)
- Tfcp2 (transcription factor CP2)
- Tfpt (TCF3 fusion partner)
- Thoc5 (THO complex subunit 5)
- Thumpd1 (THUMP domain 1 NAT10 acetyltransferase adaptor)
- Tmem38b (transmembrane protein 38B)
- Togaram1 (TOG array regulator of axonemal microtubules 1)
- Tom1l2 (target of myb1 like 2 membrane trafficking protein)
- Trib3 (tribbles pseudokinase 3)
- Trim36 (tripartite motif-containing 36)
- Tuba4a (tubulin, alpha 4A)
- Tubb2a (tubulin, beta 2A class IIa)
- Tubb4b (tubulin, beta 4B class IVb)
- U2af1l4 (U2 small nuclear RNA auxiliary factor 1-like 4)
- Usp18 (ubiquitin specific peptidase 18)
- Usp2 (ubiquitin specific peptidase 2)
- Vnn1 (vanin 1)
- Wasl (WASP like actin nucleation promoting factor)
- Wdr89 (WD repeat domain 89)
- Yars1 (tyrosyl-tRNA synthetase 1)
- Zc3h6 (zinc finger CCCH type containing 6)
